Organism: Rattus norvegicus
Source: Enrichr library DrugMatrix
Set type: genes differentially expressed in rat or human cells and tissues after a compound
Resource: https://ntp.niehs.nih.gov/drugmatrix/

Up-regulated or higher (288):
A2m, Abhd2, Acad8, Acbd3, Adora3, Akr1a1, Akt2, Amacr, Amigo3, Apcs, Apoa1, Arf4, Arl1, Arl2bp, Asgr1, Asns, Atp5mc1, Atp6ap2, Banf1, Bsg, C13h1orf115, C17h6orf62-ps1, C1qa, C1qb, C1qbp,
C1qc, C1s, C2, C3, C4bpa, C4bpb, Carhsp1, Cavin3, Ccdc47, Ccl6, Cd302, Cd63, Cd74, Cdv3l1, Cebpd, Cfi, Cfl1, Chac1, Chmp5, Cisd1, Cisd3, Cltc, Clu, Cnp, Cnpy3,
Col18a1, Col4a1, Comt, Copa, Cope, Copg1, Copz1, Cp, Cpb2, Cpn1, Cpne8, Creld2, Csrp1, Cxcl1, Cxxc5, Dcn, Derl1, Dnajb9, Dnajc3, Dpagt1, Ebp, Echs1, Eci3, Eef1b2, Lbp,
Eif2s2, Eif4ebp1, Eif5, Emc10, Emc3, Enc1, F10, F5, Fabp7, Fam237a, Fbl, Fgb, Fgfr2, Fkbp11, Fmo5, Fndc3b, Gabarap, Gadd45a, Gars1, Gc, Gda, Glod5, Glul, Gmppa, Gne,
Gnpnat1, Gtf2b, Hadhb, Hck, Herpud1, Hp, Hsd17b6, HSD3B, Hspa13, Hspa5, Idi1, Il33, Inhbe, Irak1, Isyna1, Itih3, Itih4, Jak3, Junb, Kcnj8, Kdelr2, Klkb1, Lars1, Lcat, Lcn2,
Lgals3, Lman1, Lrg1, Lsr, Lss, Lurap1l, Magt1, Mal2, Manf, Mgat2, Mrpl17, Mrps12, Mrps5, Msmo1, Mst1, Mtor, Mvk, Myh9, Ndufa3, Ndufa5, Nek6, Net1, Nherf1, Ninj1, Nme2,
Npc2, Nqo1, Nsun2, Nus1, Oaf, Orm1, Os9, Osgin1, P4hb, Pabir1, Pcbp1, Pcolce, Pdia3, Pdia4, Phb2, Pitpnb, Pla1a, Plaa, Plac8, Plekha1, Plpp5, Plrg1, Pnrc1, Pon1, Popdc2,
Prkar2a, Prxl2b, Psat1, Psma6, Psmb10, Psph, Ptpn11, Pts, Rab17, Rab5if, Rab6a, Rack1, Rcl1, Rexo2, RGD1561181, Rnd2, Rpl10, Rpl10a, Rpl23, Rpl32, Rpl39, Rpl6, Rps10, Rps11, Rps15,
Rps17, Rps20, Rps5, Rps6, Rps8, Rpsa, Rraga, RT1-Da, S100a9, Sars1, Scp2, Sdf2l1, Sec11a, Sec11c, Sec22b, Sec23b, Sec63, Selenof, Selenop, Serp1, Serpina10, Serpina11, Serpina3n, Serpina7, Serping1,
Shb, Skap2, Slc16a1, Slc19a2, Slc22a18, Slc25a10, Slc38a2, Slc38a3, Slc3a2, Slc4a4, Slpi, Smim14, Smpd1, Snw1, Snx3, Sod2, Sorbs1, Spcs3, Srd5a1, Srm, Srsf5, Ssr1, Ssr2, Ssr3, Stap2,
Stat3, Stt3b, Sub1, SULT1C1, Sult1e1, Sumo3, Syvn1, Tacr1, Tagln2, Tars1, Tfg, Tgoln2, Tm4sf4, Tmed10, Tmed2, Tmed7, Tmed9, Tmem176a, Tmem214, Tmem248, Tmem254, Tmem50a, Tmem97, Tnfrsf1a, Tprg1l,
Tpt1, Tram1, Trim28, Trir, Tspan12, Tyrobp, Ube2g2, Uggt1, Urah, Uso1, Vtn, Yars1, Yipf5

Down-regulated or lower (312):
Gsta2, Aldh3a2, LOC685548, Stbd1, Timm8a1, Slc22a1, LOC100125365, Pbld1, Serpind1, Dhrs1, Akr1c14, Prph, Gjb1, Isca2, Mpnd, Cmbl, Cxcl12, Macrod1, Rida, Wfdc2, Apoe, Rab11a, Ppa1, Lactb2, Hspe1,
Txn1, Acads, Ddc, Plk2, Serpina3m, Fads1, Zfp36l1, Nudt4, Pnp, Canx, Glyatl2, Ppp2r5e, Gbe1, Ptgr1, Msrb1, Rcbtb2, Ephx2, Asgr2, Pkdcc, Acsl1, Nfib, Abcb11, Kank1, Pigr, Aadac,
Igfbp3, Alad, Amfr, Dram2, Tst, Ugt2b15, Trap1, Aldh6a1, Cyp51, Rbm8a, Grhpr, Cela1, Enpep, Mtarc1, Acadvl, Stac3, Nedd8, Acadl, Ldha, Prodh2, Shmt2, Rnh1, Upb1, Lias, Etfb,
Cops9, Dgat2, Copb2, Abhd14b, LOC120101643, Atp5f1a, Babam2, Naxd, Selenbp1, Gls2, Dio1, Pmvk, Tmem14c, Adtrp, Gk, Sdhd, Sephs2, Ces1e, Abat, Pyroxd2, Diaph1, Fbxo9, Mrpl15, Ehhadh, Fads2,
Stmp1, Nit2, Akr7a3, Nt5e, Use1, Ftcd, Cyp2c11, Fah, Acly, Sult1a1, Acadm, Gstt3, Insig2, Eef2, G6pc1, Mgst1, Enpp3, Gusb, Bckdhb, Dars1, Ang, Acat1, Cyp2c6, Rarres2, Dcxr,
Nrep, Kcna2, Cyp2a2, Cbs, Cyp4f6, Cyp7a1, Pecr, Sparc, Map2k5, Slc7a9, Prodh1, Pgk1, Sod1, Nme3, Pxmp2, Lipc, Adhfe1, Psmd2, Abcc6, Cyp1a2, Kynu, Spp2, Cept1, Arhgef19, Tbca,
Apoa5, Mcee, Me1, Avpr1a, Khk, Adh1c, Enpp2, Tcp1, Lhpp, Nlgn2, Shfl, Nr1i2, Abcc2, Reep6, Tuba1b, Ahcy, Dpp4, Hsd17b2, Rbp1, Haao, Acy1, Cyb5a, Pfkfb1, Fth1, Adi1,
Apoa2, Eif2s1, Hrg, Pgap6, Gamt, Rnf130, CES5, Pgrmc1, Cd8b, Mrps25, Smad5, Rrp7a, Rab29, Mif, Crem, Acox2, Bri3, Ca3, Tsku, Fmo1, Mrps35, RGD1564906, Slc27a2, Sert1, Ndufb8,
Ethe1, Fmo3, Aox1, Csad, Acsl4, Alb, Hao2, Dab2ip, Hspa8, Acaa1b, Ppif, Acaa2, Hsd17b10, Gstm1, Gsta3, Hprt1, Slc2a2, Dpyd, Pah, Cth, Crot, Fbxw5, Slc37a4, Baat, Vps29, Prdx2,
Psma5, Insyn1, Nfe2l2, Mpc1, Yipf1, Mrpl16, Btf3, Azgp1, Cyp2f4, Cpq, Dhtkd1, Hacl1, Pklr, Echdc2, Cyp3a18, Rnase4, Psma4, Sdhb, St3gal6, Gckr, Ndufb10, Ldhal1, Esd, Pemt, Mtarc2,
Nr1h4, Slc66a2, LOC302085, Slc25a30, Cideb, Gclc, Cdip1, Fabp1, Psmg1, Bkgd, Calm2, Akr1d1, Wbp1l, Fahd2a, Golga7, Decr1, Nr1h3, Fetub, Nr0b2, Cyp2e1, Mgmt, Txnip, Vkorc1, Ephx1, Hoga1,
Sds, Gclm, Ctsf, Thnsl2, Sult2a1, Slc10a1, Cib2, Otc, Creg1, Cdo1, Fasn, Tat, Slc25a25, Nit1, Ces1c, Srsf11, Clpx, Ca5a, Pck1, Atp5f1c, Serpina3c, Xylb, Qprt, Hadh, Atosa,
Cox7b, Uox, Cyp3a23-3a1, Ppp1r3c, G0s2, Ugdh, Atp5po, Gspt1, Ugp2, Gnmt, Ibsp

Gene set: Indomethacin-10 mg/kg in Corn Oil-Rat-Liver-1d
